# PAK4 knockdown 96h PC3

Organism: Homo sapiens
Source: Enrichr library L1000 Kinase and GPCR Perturbations
Set type: genes differentially expressed after knockdown, knockout, mutation or overexpression of the named gene
Resource: https://clue.io/

Up-regulated or higher (300):
A4GNT, ACOX1, ACTL6B, ADAMTS20, ADARB1, ADGRB3, ADGRV1, ADRA1A, ALG12, ANKMY1, ANKRD12, ANKRD46, ANP32CP, AQP2, ARAP2, ATP4B, ATXN8OS, BRF1, BRME1, BRSK2, BSN, C2orf42, CACNA1E, CACNG2, CANT1,
CATR1, CBFA2T2, CBLIF, CCDC144A, CCDC177, CCDC40, CCDC87, CCNJL, CCR6, CCT8L2, CCZ1, CD209, CDC14A, CDC25B, CDC5L, CDH20, CEACAM3, CELF3, CEP290, CEP41, CEP97, CERK, CERNA1, CFAP43, CFAP46,
CFAP68, CLCN7, CNKSR2, COL4A3, CRB1, CTAGE1, CUL3, CYLC2, DAG1, DCAF13, DGCR5, DIAPH3, DKFZP434C153, DNAI4, DPF2, DR1, DRD1, DUSP4, DYRK1A, EEA1, EEF1B2, EEF1G, EHMT2, ELAVL4, ELK4,
EPHA3, EPM2A, EXO5, FABP5, FAM135A, FAM13C, FAM182B, FBXO41, FTL, FUT1, GABARAPL3, GABPB1-IT1, GK, GLI2, GPATCH4, GPR75, GRIK2, GRIK4, GRM5, HCG9, HLA-DRA, HMG20B, HNRNPA3P1, HOXA10, HPCAL4,
HS3ST3B1, HSPA1A, HTR1A, ICAM5, IDI2-AS1, IFNA4, IGSF9B, IL12B, IMPG1, INF2, INTS15, IP6K1, IQSEC2, ITSN1, KANK2, KCNJ5, KIAA0319, KIAA0408, KIF24, KIF5C, KLC2, KLF12, LARP4B, LATS1, LCOR,
LILRB5, LOC100130354, LOC100130741, LOC100131825, LOC100505960, LOC157562, LRP2BP, LRTM1, LTA, LY6G5C, MADCAM1, MADD, MAGEC3, MAK, MAP2K4, MASP1, MC4R, MCMBP, MDM2, MEFV, MEGF9, MGAT3, MGC13053, MLNR, MMP2,
MRPL44, MUC6, MYF5, MYH4, N4BP1, N4BP2L1, NBR2, NHLH2, NPAT, NPVF, NR2F6, NUDT18, OR10H2, OR11A1, OR1E1, OR2B2, OR7A10, OR7E19P, OSGIN2, OTOF, OTUB1, OTUD4, PABPC1, PAK5, PANK3,
PAPOLG, PCDHA9, PDE12, PDE3A, PDHA1, PDYN, PHF3, PIN1, PIP5K1C, PITPNM1, PKD2L2, PKDREJ, PKNOX1, PMCHL1, POMP, POU4F2, PPEF2, PPIAL4A, PPP6R2, PRDM5, PRG3, PRKG1, PRKX, PRO2012, PRPF38B,
PRPS1L1, PRR14L, PSEN2, PTENP1, PTGER1, PTGIR, PTH, PTPN1, PTTG2, RAB9BP1, RAP2B, RAPGEF2, RAPSN, RELA, RFX3, RGS7, RND2, RNF17, RNF185, RNF2, RNF5, RPAIN, RPL10A, RPL5, RPS28,
RPS2P45, RTN2, RUBCN, SBF1, SEC24B, SEMA3D, SETD2, SGSM3, SHCBP1L, SIKE1, SLC22A13, SLC25A23, SLC25A6, SLC2A4, SLC9A2, SMARCA5, SMC3, SPR, SQSTM1, SRC, ST3GAL5, STAU1, STEEP1, STK17B, SUV39H2,
SYCE1L, TAS2R13, TBX2, TBX4, TCP10L, TEX12, TLL1, TMEM121, TMEM151B, TMEM184B, TMEM8B, TMOD2, TNFRSF21, TNK1, TOP3A, TOPBP1, TRIM3, TRIM48, TRIM62, TRMT1L, TTLL5, TXNL4B, UNC93B1, USP12, USP22,
VCPIP1, VPS28, WDR25, XYLB, YTHDC1, YWHAH-AS1, ZBTB22, ZDHHC18, ZNF141, ZNF221, ZNF287, ZNF407, ZNF460, ZNF500, ZNF549, ZNF674, ZNF701, ZNF749, ZNF780B, ZNF81, ZNF816, ZNF835, ZNF839, ZSWIM8, ZXDB

Down-regulated or lower (300):
GUCA1B, SDHB, ZSCAN12, CAPRIN1, BTN2A3P, ASMT, WDR1, INSRR, KIR3DX1, DIAPH2-AS1, ITGB3, ACOT9, RNF126P1, GABRG3, ASIP, PGLYRP4, CAB39L, CYLC1, RRN3P1, SLC5A7, MOS, PBOV1, AKAP4, CRX, MYH13,
CACNA2D1, MED6, POU6F1, OPRM1, EXOSC2, RREB1, NAA35, AOC2, NRF1, COL19A1, PRKACA, SLC28A3, RPS18, AMBN, DGKI, GOLT1B, LIMK1, ASCL3, EDA2R, OR10C1, C14ORF56, EIF2S1, HEATR1, AVPR2, SLC1A7,
TNNI3K, MTMR8, ZNF710, PCDHA2, PRAMEF12, TULP1, EIF3E, PRDM8, GPR50, LOC51145, RHO, SCN10A, GDF9, CACNG5, TYRO3, SCNN1G, TSPY1, ABCD4, SPICE1, KRT33B, ZBTB14, ULK4, GJD2, SPTLC2, IL36R,
RPS24, PFKFB4, EYA3, LGALS13, CTNNA3, SMG5, HYAL4, CD63, GPR4, POU1F1, NECTIN1, CEP85, MPP2, GEMIN7, PAK4, NPY6RP, ZNF343, MPL, RECQL5, RPL24, RPL13A, GOSR2, INSL6, TACR1, KRT37,
ZFR2, BCAP29, CDK2, ADAM5, DUS4L, GSTT4, LOC220077, NOS1, MTNAP1, CYCS, DNAAF8, FLT1, LOC729164, PCDHGA1, UMPS, AKAP3, CCHCR1, CASP10, UBE3C, DNAH2, SIRPB1, FLJ13224, RPL30, ACACA, RPL7A,
PALS1, RBMY2FP, PIWIL2, TRAPPC3, TMPRSS5, SPAG11A, SCAND2P, ADCY10, GRIN2D, CACNA1B, LOC644450, LRRC3, SAGE1, PIK3C3, GLP1R, CSF1, B3GNT4, RCVRN, PKLR, ZBTB33, TFDP3, NR6A1, SMG6, POLDIP3, LMX1B,
BMP15, ZNF302, CRADD, SMAD5-AS1, FUBP3, CDX4, MRPS12, PLA2G2F, OR1A1, SOX14, CHRNE, CYP2U1, HUNK, CCNB1, ABI2, RPL3, PHLDB1, AAGAB, SMPD1, RAX, KCNQ3, PARP2, CRYBA1, INO80D, MAG,
GRIP2, GABRG2, GSN-AS1, L2HGDH, ZNF16, CGRRF1, GNRHR, DOLPP1, NAG18, PHF8, VENTXP1, VTI1B, PDE11A, DELEC1, EHMT1, GH2, MRPL42, KLHL12, SCIN, AKT2, EMILIN2, KIF25-AS1, TEX28, PAPPA2, ZNF79,
DLX6, PREX2, KLK13, NUMB, PSMD2, CCL25, ZBTB6, MAP2K5, ANGPT4, EIF3K, FGF23, RNPS1, MAU2, KRT33A, OR2H2, KIR2DL1, NUP188, H4C6, PIGO, CARD14, TNNT1, PPIP5K1, TOX4, RPS14, GPRC5D,
MCHR1, RPN1, OR2H1, IARS2, CINP, ACSM1, ZNF442, CCL7, RAB40AL, JPT2, TP53AIP1, CDK3, PLAA, KRT35, ING4, H2AP, QSER1, FBXO40, IFT22, CHRNA4, TMLHE, HTR3B, HCG4B, MT2A, BAZ2A,
SLC25A5, RPS10, MTNR1B, MTNR1A, F2RL3, BCO1, ZNF140, TAS2R7, TLL2, SMG7-AS1, KCNC3, ATXN7L1, PCDHGA11, LOC100131532, EMC1, GLRA1, RPS20, GPX5, LINC01711, IHH, NFKBIB, MIP, DUSP21, KCNA2, TBR1,
TRPM6, MAFK, MAGEB3, KLK15, LOC100130331, CCDC57, KCNC4, PHF2, EIF2B1, TAS2R9, HNF4A, CSNK1G1, OR3A2, GUCY2F, ECE2, MTHFR, RNF14, CRHR2, NCR1, CRYBB3, FSHR, ADAM20, CHMP4A, SPATA31F2P, HAP1
